Perturbed factor: SP1 (DataSet_03_251)
Species: Homo sapiens
Database: KnockTF
Method: differential expression after knockdown or knockout of a transcription factor or cofactor; direction is not given

Most changed genes, in the source's order (500):
TXLNGY, PKD2L1, LEF1, CBY3, STK32A, COL16A1, IDO1, AXIN2, GREM1, MMP26, SPANXN3, PIGR, LOC283481, LOC100128239, LOC285735, SIGLEC1, FGD5, TPO, DPPA3, DUSP13B, CDH15, STARD9, TREM1, ADIG, MMP13,
ENTPD3, CENPH, SP1, DPYSL4, KIF5C, STYXL2, DNALI1, TRIM22, ZCCHC12, LANCL3, NECTIN4, LIPH, NR2F1, CASP1, SMCO3, RP1, ARHGAP15, LINC00477, LOC285441, AGT, CILP, AKR1B10, LIPC, NLRP13, SLC25A18,
AMOT, HPSE, DACH1, ARHGAP20, LYPD6, FZD10, CYP1B1, PLXND1, DOCK11, HSPA6, ABCA12, TMPRSS11E, KLK11, SCRG1, ERP27, GAL3ST1, RASGRP3, SUSD5, ARG2, TMEM52B, TXNIP, ABI3BP, UNC45B, LINC00052, CADM2,
ART5, CEMIP, PCDH19, CYYR1, MMP1, SMOC2, MPP1, AGR3, WDR17, SLC13A3, FBXW10, MYL1, NQO1, CCKBR, NTS, AQP9, CRYGN, COL1A2, GPR141, RUNDC3B, GCM2, GZMA, ANKRD22, C1QTNF6, SERPINE1,
MPZL3, FAM169A, UNC5CL, ATP2A3, CLUL1, SEC14L5, KCNMB4, COL9A3, DDIT4L, RTP4, TRIM15, RIMS3, XKR3, BASP1, DENND2B, EMILIN2, BANF2, CSTA, ST3GAL1, SGCG, C15orf62, TINAG, CST6, SARM1, GPX3,
SPINK1, PALM3, ANXA10, SFTA2, HYAL4, LOC400456, LOC401052, GPR155, PARP6, MAJIN, STS, GDPD5, LINC00526, SRGAP3, CALCRL, HPGD, MME, S100A8, EMP2, MTURN, EDIL3, UBA7, ETV1, FAM171B, SLC18A2,
TUBB3, LOC723809, SLC17A1, ACOT1, CKMT1B, SPMIP2, PAX6, MID2, NOX5, PTK6, LUZP2, HRCT1, TUBB4A, KRT23, ACOT2, CATSPER1, BIRC5, CFAP57, CD72, SFTA1P, IL31, FSD1, ZBTB32, JAKMIP2, KAZALD1,
CPM, NUDT15, OAS1, TBC1D9, PTER, MALT1, WNT7B, L1CAM, ALPK2, SLITRK6, FBN2, KLB, LOC100131176, ATP8B1, KCNAB1, MAN1A1, TMBIM4, TNFRSF14, TASL, EML1, CAMP, PPP1R14C, PTAFR, TRHDE, ROBO1,
LYPD1, TSC22D1, WSB2, C1orf226, SLC16A3, HMCN1, TLN1, COXFA4L3, GABBR2, PRICKLE2, PCK2, PJA2, F2RL2, SHCBP1, SVBP, GPC3, AFM, ZIM3, ADGRB3, IRF1, CD163, FMO2, ZCCHC18, MMD, CHRNA1,
TMBIM1, IFITM1, JDP2, FSD2, DLGAP1, PDE2A, SERPINF1, NEIL3, P2RY6, VIM, CAPN6, SPTB, NAPSA, ADAMTS5, FAM161A, SAMD9L, EMX2, DNAH6, TIPE1, LDLRAD1, ACOX2, KLF3-AS1, GPX8, IL23R, SH3TC2,
GALNT12, DACT3, GARNL3, PDE4A, SLC16A12, RBPMS2, MAP2, LRRK2, NUDT11, BMF, EFR3B, ITGB3, ST6GALNAC1, FKBP7, SLC6A15, POLN, NID2, TLR2, NAPSB, GABRR2, F2R, REV3L, PLAT, FYN, EID3,
ZNF423, CLEC4D, ST3GAL4, MALL, TDRD9, SOX11, GGT8P, AKTIP, ANLN, LPGAT1, SLC2A8, PTH1R, SLC12A6, GMCL1, PAX1, TCF7, KRTAP15-1, SOD3, MAST3, DEPDC1, TRIM24, POU4F3, CCDC140, SOCS1, SAMD12,
IRAK2, CNTNAP4, RAD51AP1, NR1H4, ADRA2A, PCDHA9, LINC00158, GJB1, GDF11, FRRS1, SLC2A4, TP63, LEMD1, MAGI3, BEST3, EBI3, MYOM2, KIFC2, SHFL, TMEM184C, MAPK3, MATN2, GPA33, KBTBD3, VIL1,
ABCG2, OLR1, BST2, SLC35F1, IGSF1, ANKEF1, CPS1, NR2F1-AS1, PRAMEF8, COL12A1, LOC415056, PBX1, CDC50B, GLI2, ME3, ADRB1, A2M, FAM81B, BTK, IFIT5, RELN, CADPS2, ENPP5, A1BG, AZGP1P1,
ACAA2, TMPRSS13, APOBR, CD226, PDZK1IP1, OR1G1, EFNB1, SKP2, SAC3D1, QPRT, TOP2A, SLC8A1, MYOZ2, ENPP1, EPSTI1, WNT11, ELOVL7, KCNK3, PABPC4L, CYB5R2, SLC41A3, SEMA6A, KIAA1549L, SLC1A5, TPP1,
CXCL10, NANOS1, FSCN1, GCNT3, COL6A1, ARMC3, SLC7A10, TMEM196, PPP2R3A, KCNH8, FCGBP, P2RY2, PIWIL3, LCA5, CYP4F12, NODAL, GAPDHS, DTX4, DLX4, NMRAL2P, DNAJB7, CFAP95, ISM1, B3GALT5, CYP4F11,
VEPH1, CHI3L2, FUT1, MYOC, HTRA1, C1orf210, ASAP3, CLDN16, MMP10, ZNF365, PKD1, TM4SF19, F3, RECK, GKAP1, SYP, CSF1R, CHPF, SLC26A2, TRIQK, ATRNL1, IGF2BP3, CAPS, ENC1, B4GALNT4,
TMEM191A, DGAT1, GRIK2, CD1D, SNTA1, TBX5, EGF, SERP2, DYNC1I1, CYP4F8, SAA4, SLC2A3, TTC29, PCBP3, FBLN2, DIRAS3, FBXO2, LCP1, RCSD1, APOL3, SAA1, TMEM171, SLC10A7, CRLF1, AFF2,
PTPN20, MAN2A1, TTN, NT5DC3, CYTIP, FANCC, APOM, PTPRH, CALML6, CSRP3, CCDC102B, SKIDA1, TM4SF18, TENM2, PPARD, MOGAT1, IL17RD, PRRX2, SAA2, TMEM200A, FBXW10B, ITGB6, IDNK, TXNDC12, CKAP2L,
AGO4, DSP, GATM, ACACB, TFAP2B, SLC30A3, NT5DC2, DCLK2, PIK3IP1, PIGK, DPYSL5, FZD2, SERPINA5, ESCO2, TFPI, STATH, FGF9, POSTN, IP6K2, TMOD1, YWHAH, LOC647946, GET1, GOLT1A, MT1X
